# CPC006 TYKNU 6H-methylene blue-10.0

Organism: Homo sapiens
Source: Enrichr library LINCS L1000 Chem Pert
Set type: genes differentially expressed after treatment with a drug or compound
Resource: https://clue.io/

Up-regulated or higher (106):
- ABCA4 (ATP binding cassette subfamily A member 4)
- MSX1 (msh homeobox 1)
- HUS1 (HUS1 checkpoint clamp component)
- ZXDB (zinc finger X-linked duplicated B)
- ZNF329 (zinc finger protein 329)
- NPTX1 (neuronal pentraxin 1)
- PTGES (prostaglandin E synthase)
- NPTN (neuroplastin)
- HTR5A (5-hydroxytryptamine receptor 5A)
- RTN3 (reticulon 3)
- ASAP2 (ArfGAP with SH3 domain, ankyrin repeat and PH domain 2)
- PRDM16 (PR/SET domain 16)
- DENND1C (DENN domain containing 1C)
- IGF1R (insulin like growth factor 1 receptor)
- NPAS1 (neuronal PAS domain protein 1)
- TM6SF1 (transmembrane 6 superfamily member 1)
- ACKR4 (atypical chemokine receptor 4)
- INF2 (inverted formin 2)
- KLF9 (KLF transcription factor 9)
- CCT6A (chaperonin containing TCP1 subunit 6A)
- ADAMTS8 (ADAM metallopeptidase with thrombospondin type 1 motif 8)
- WDR7 (WD repeat domain 7)
- CRK (CRK proto-oncogene, adaptor protein)
- PWP1 (PWP1 homolog, endonuclein)
- KCNMA1 (potassium calcium-activated channel subfamily M alpha 1)
- ZXDC (ZXD family zinc finger C)
- ULK2 (unc-51 like autophagy activating kinase 2)
- HUNK (hormonally up-regulated Neu-associated kinase)
- TLE3 (TLE family member 3, transcriptional corepressor)
- ITIH4 (inter-alpha-trypsin inhibitor heavy chain 4)
- GRK6 (G protein-coupled receptor kinase 6)
- DNM1L (dynamin 1L)
- ABI2 (abl interactor 2)
- KLHL27 (kelch like family member 27)
- HNRNPA3 (heterogeneous nuclear ribonucleoprotein A3)
- GOLGA2 (golgin A2)
- FAM184A (family with sequence similarity 184 member A)
- CFAP68 (cilia and flagella associated protein 68)
- CCND2 (cyclin D2)
- KCNJ5 (potassium inwardly rectifying channel subfamily J member 5)
- ADCY9 (adenylate cyclase 9)
- ACTB (actin beta)
- ITGA8 (integrin subunit alpha 8)
- TAFAZZIN (tafazzin, phospholipid-lysophospholipid transacylase)
- TNFAIP8 (TNF alpha induced protein 8)
- IER3IP1 (immediate early response 3 interacting protein 1)
- NPAS2 (neuronal PAS domain protein 2)
- ERG (ETS transcription factor ERG)
- L1CAM (L1 cell adhesion molecule)
- AAK1 (AP2 associated kinase 1)
- ZNF493 (zinc finger protein 493)
- ITGA4 (integrin subunit alpha 4)
- CCDC25 (coiled-coil domain containing 25)
- NCAPD2 (non-SMC condensin I complex subunit D2)
- KRT31 (keratin 31)
- TM4SF1 (transmembrane 4 L six family member 1)
- OR1D2 (olfactory receptor family 1 subfamily D member 2)
- ZWINT (ZW10 interacting kinetochore protein)
- ACAA2 (acetyl-CoA acyltransferase 2)
- BTN3A3 (butyrophilin subfamily 3 member A3)
- IL17RC (interleukin 17 receptor C)
- COCH (cochlin)
- PPFIBP2 (PPFIB scaffold protein 2)
- TBC1D15 (TBC1 domain family member 15)
- BCAR3 (BCAR3 adaptor protein, NSP family member)
- MDN1 (midasin AAA ATPase 1)
- KDM4A (lysine demethylase 4A)
- ITSN2 (intersectin 2)
- PATJ (PATJ crumbs cell polarity complex component)
- ATP6V0A1 (ATPase H+ transporting V0 subunit a1)
- AFF1 (ALF transcription elongation factor 1)
- L1TD1 (LINE1 type transposase domain containing 1)
- TANC2 (tetratricopeptide repeat, ankyrin repeat and coiled-coil containing 2)
- C6orf62 (chromosome 6 open reading frame 62)
- IL22RA1 (interleukin 22 receptor subunit alpha 1)
- CAPRIN1 (cell cycle associated protein 1)
- ING1 (inhibitor of growth family member 1)
- CXCR4 (C-X-C motif chemokine receptor 4)
- PLEKHH3 (pleckstrin homology, MyTH4 and FERM domain containing H3)
- PRR14 (proline rich 14)
- APOC4 (apolipoprotein C4)
- AGRN (agrin)
- CYP2R1 (cytochrome P450 family 2 subfamily R member 1)
- BCL6 (BCL6 transcription repressor)
- KBTBD11 (kelch repeat and BTB domain containing 11)
- TCP10L (t-complex 10 like)
- MEAK7 (MTOR associated protein MEAK7)
- DMWD (DM1 locus, WD repeat containing)
- KIR3DL1 (killer cell immunoglobulin like receptor, three Ig domains and long cytoplasmic tail 1)
- IPPK (inositol-pentakisphosphate 2-kinase)
- ITGB8 (integrin subunit beta 8)
- DNTTIP2 (deoxynucleotidyltransferase terminal interacting protein 2)
- TEAD3 (TEA domain transcription factor 3)
- ARSD (arylsulfatase D)
- NPY6RP (neuropeptide Y receptor Y6, pseudogene)
- CA3 (carbonic anhydrase 3)
- LMO4 (LIM domain only 4)
- NOS2 (nitric oxide synthase 2)
- MGRN1 (mahogunin ring finger 1)
- TAF6 (TATA-box binding protein associated factor 6)
- GNAI3 (G protein subunit alpha i3)
- EIF4B (eukaryotic translation initiation factor 4B)
- SULT1E1 (sulfotransferase family 1E member 1)
- GNAT1 (G protein subunit alpha transducin 1)
- IL13RA1 (interleukin 13 receptor subunit alpha 1)
- NOX1 (NADPH oxidase 1)

Down-regulated or lower (57):
- ZSCAN16 (zinc finger and SCAN domain containing 16)
- PCMT1 (protein-L-isoaspartate (D-aspartate) O-methyltransferase)
- CNOT6 (CCR4-NOT transcription complex subunit 6)
- FKBP14 (FKBP prolyl isomerase 14)
- HILPDA (hypoxia inducible lipid droplet associated)
- ZSCAN12 (zinc finger and SCAN domain containing 12)
- ALDOA (aldolase, fructose-bisphosphate A)
- CRYBB1 (crystallin beta B1)
- ATXN7L1 (ataxin 7 like 1)
- CHN2 (chimerin 2)
- BSPRY (B-box and SPRY domain containing)
- AP3S2 (adaptor related protein complex 3 subunit sigma 2)
- FXYD5 (FXYD domain containing ion transport regulator 5)
- MEF2C (myocyte enhancer factor 2C)
- B4GALT1 (beta-1,4-galactosyltransferase 1)
- BMP8B (bone morphogenetic protein 8b)
- ADCY2 (adenylate cyclase 2)
- CALR (calreticulin)
- PUM2 (pumilio RNA binding family member 2)
- AK2 (adenylate kinase 2)
- CLN5 (CLN5 lysosomal BMP synthase)
- C2 (complement C2)
- MMP2 (matrix metallopeptidase 2)
- CHRNA3 (cholinergic receptor nicotinic alpha 3 subunit)
- AQP1 (aquaporin 1 (Colton blood group))
- DNAJC4 (DnaJ heat shock protein family (Hsp40) member C4)
- EAF2 (ELL associated factor 2)
- BBX (BBX high mobility group box domain containing)
- ARHGAP25 (Rho GTPase activating protein 25)
- CRIPT (CXXC repeat containing interactor of PDZ3 domain)
- COG7 (component of oligomeric golgi complex 7)
- TNFRSF25 (TNF receptor superfamily member 25)
- AGL (amylo-alpha-1,6-glucosidase and 4-alpha-glucanotransferase)
- ZNF839 (zinc finger protein 839)
- CYP1A1 (cytochrome P450 family 1 subfamily A member 1)
- HADHB (hydroxyacyl-CoA dehydrogenase trifunctional multienzyme complex subunit beta)
- EPHA3 (EPH receptor A3)
- RNMT (RNA guanine-7 methyltransferase)
- MMP1 (matrix metallopeptidase 1)
- CASP2 (caspase 2)
- ADGRE5 (adhesion G protein-coupled receptor E5)
- AKAP1 (A-kinase anchoring protein 1)
- CEP83 (centrosomal protein 83)
- KEAP1 (kelch like ECH associated protein 1)
- DLEC1 (DLEC1 cilia and flagella associated protein)
- CALM1 (calmodulin 1)
- FKBP4 (FKBP prolyl isomerase 4)
- CREBBP (CREB binding lysine acetyltransferase)
- GNPDA1 (glucosamine-6-phosphate deaminase 1)
- STAT5B (signal transducer and activator of transcription 5B)
- CEACAM3 (CEA cell adhesion molecule 3)
- ALDH9A1 (aldehyde dehydrogenase 9 family member A1)
- CSTF1 (cleavage stimulation factor subunit 1)
- CASKIN2 (CASK interacting protein 2)
- CLTCL1 (clathrin heavy chain like 1)
- CLEC1B (C-type lectin domain family 1 member B)
- MVB12B (multivesicular body subunit 12B)
